Organism: Homo sapiens
Source: Harmonizome dataset Tahoe Therapeutics Tahoe 100M Perturbation Atlas
Set type: drug perturbation
Association: gene-drug perturbation associations by differential expression of gene following drug perturbation
Measurement: gene expression by RNA-seq

Increased expression (100):
FRMD6, PABPC1, HDAC9, ARHGAP22, NAV3, ZNF438, SEMA3A, EXT1, EEF2, HSP90B1, HSP90AB1, FRMD4A, GBE1, DGKI, ABL2, PBX3, HSPA5, NAV2, HMGA2, ASAP2, NABP1, MCTP1, SAMD4A, PARD3, HERC4,
HIVEP2, FLNB, IMMP2L, MAPKAP1, P4HB, ZSWIM6, UAP1, TRIO, ADAMTS6, HSPA9, DENND1A, RUNX1, NDRG1, FNDC3B, ZEB1, MCL1, GFPT2, SRRM2, CTNNA1, ZFAND3, RCOR1, SUPT3H, INTS6, KMT2E, ZCCHC7,
ELL2, RBPJ, JMJD1C, CREB5, SND1, NEMP2, OSBPL8, RABGEF1, GOLGA4, LPP, KMT2C, FHIT, IARS1, CAPRIN2, WDFY2, MMAB, SETD5, PTPRG, CANX, ENO1, MACF1, APLP2, AGAP1, PDIA3, RAD51B,
KDM6A, BRD4, KDM4C, FKBP15, HSPD1, ASCC3, ENTPD7, VPS13B, ZNF292, LAMB3, EEF1A1, RAB7A, BBX, ENO2, SET, IGF2BP2, SEC31A, EEF1G, HNRNPU, PTK2, RPL3, ZNF207, FNIP1, BTBD9, FMNL2

Decreased expression (100):
SMURF2, TXNRD1, STC1, STAT1, C2CD2, FHL2, RPL12, MKI67, IFI16, MT2A, TIMP1, RBM25, SPIDR, PARP14, HLA-C, EIF2AK2, RIGI, CAP1, TASOR2, RPL26, BMAL2, ATAD2, PRKDC, PLSCR1, G0S2,
KLF10, SERPINE1, DLC1, MX1, TEX10, SMYD3, RNF168, RPLP2, EIF5B, SPRED1, TDRD7, MTAP, XRCC5, SMC5, CDK17, BCL2L1, VCL, EMP1, FANCI, SCD5, MX2, RPL36A, PARP4, IFI6, CENPE,
NOP56, HELLS, RPL19, NSMAF, DDX60L, RAD21, SERPINA2, CAPN2, COA1, CCND2, RBL1, YWHAB, TAF2, HELZ2, ZFAND6, ZHX3, CEP95, TOP1, SMC4, RASA3, ADGRA3, PALM2AKAP2, KNL1, RPL7L1, ESF1,
G2E3, NUP214, ARL6IP1, RBM26, THOC2, CUL1, ARHGEF12, GNL3, TUBB4B, PNISR, ZNHIT6, PHACTR4, RPL32, PTPN11, RBBP6, RPL36AL, KLHL8, DICER1, ARPC2, NIN, ZC3H13, NEMF, RPL36, GOLM1, SRPK1

Set: 4EGI-1_RKO
4EGI-1 perturbation in RKO cell line (Tahoe Therapeutics)
